BRD-K88573743_A443654_SKBR3_24_h_0.04_um
Homo sapiens, Harmonizome dataset LINCS L1000 CMAP Signatures of Differentially Expressed Genes for Small Molecules

Set type: small molecule perturbation
Association: gene-small molecule associations by differential expression of gene following small molecule perturbation
Measurement: gene expression by L1000 assay

Increased expression (75):
MT1G, KLK5, KAT6B, SLC7A11, MMP7, H2BC12L, LCE2B, PLIN2, SPARC, SCAND1, CCL20, CD9, CDK5RAP3, ATP2B1, CYTH1, FLG, LYST, SCGB1D2, MT1X, P3H2, HAL, CSNK2A2, EMP3, CALML5, MT1E,
SERPINB7, PTX3, DPYSL2, SYT1, LBH, TUFT1, MSLN, SCGB2A2, CITED2, CCNB1IP1, DDIT4, HOPX, ADRB2, LORICRIN, RHOB, 1060P11.3, ANK2, MT1H, DSG1, PRPF4, SYBU, CRIP1, CCNG2, SAT1, RBM6,
CDSN, KLHL24, TPSB2, SLC39A6, DDIT3, MT1M, ANKRD10, BNIP3L, FGFR2, HDAC9, SPEN, EFNB2, DSC1, FOXO4, CCN3, TEX10, NPTX2, TBL1X, BIRC3, MT1HL1, TFPI2, PSD3, MT1F, ASNS, H2BC5

Decreased expression (77):
- PHLDA1 (pleckstrin homology like domain family A member 1)
- SRPX2 (sushi repeat containing protein X-linked 2)
- ZC3HAV1 (zinc finger CCCH-type containing, antiviral 1)
- ABCB6 (ATP binding cassette subfamily B member 6 (LAN blood group))
- SRSF6 (serine and arginine rich splicing factor 6)
- CILP (cartilage intermediate layer protein)
- SDC1 (syndecan 1)
- KRT19 (keratin 19)
- TPM2 (tropomyosin 2)
- EIF4G1 (eukaryotic translation initiation factor 4 gamma 1)
- UCP2 (uncoupling protein 2)
- MAL (mal, T cell differentiation protein (MAL blood group))
- CXCL12 (C-X-C motif chemokine ligand 12)
- ASPH (aspartate beta-hydroxylase)
- SPRR3 (small proline rich protein 3)
- KRT18 (keratin 18)
- GCLM (glutamate-cysteine ligase modifier subunit)
- GPX3 (glutathione peroxidase 3)
- SLC2A1 (solute carrier family 2 member 1)
- TSPAN4 (tetraspanin 4)
- BAG2 (BAG cochaperone 2)
- ADH1B (alcohol dehydrogenase 1B (class I), beta polypeptide)
- SPATS2L (spermatogenesis associated serine rich 2 like)
- PITX1 (paired like homeodomain 1)
- ERMP1 (endoplasmic reticulum metallopeptidase 1)
- CRELD2 (CRELD disulfide isomerase 2)
- SLC16A3 (solute carrier family 16 member 3)
- FABP4 (fatty acid binding protein 4)
- COL5A1 (collagen type V alpha 1 chain)
- IGL (immunoglobulin lambda locus)
- DHCR24 (24-dehydrocholesterol reductase)
- PCCB (propionyl-CoA carboxylase subunit beta)
- KRT15 (keratin 15)
- CCDC86 (coiled-coil domain containing 86)
- KDELR2 (KDEL endoplasmic reticulum protein retention receptor 2)
- GALE (UDP-galactose-4-epimerase)
- PSIP1 (PC4 and SRSF1 interacting protein 1)
- KRT4 (keratin 4)
- UBE3C (ubiquitin protein ligase E3C)
- HSPA1A (heat shock protein family A (Hsp70) member 1A)
- AKAP12 (A-kinase anchoring protein 12)
- ME1 (malic enzyme 1)
- TGFBR2 (transforming growth factor beta receptor 2)
- CD14 (CD14 molecule)
- COPS8 (COP9 signalosome subunit 8)
- PAPSS2 (3'-phosphoadenosine 5'-phosphosulfate synthase 2)
- PPIC (peptidylprolyl isomerase C)
- PFKP (phosphofructokinase, platelet)
- SRPX (sushi repeat containing protein X-linked)
- CCND3 (cyclin D3)
- RRM2 (ribonucleotide reductase regulatory subunit M2)
- KRT13 (keratin 13)
- PXDN (peroxidasin)
- PHLDA2 (pleckstrin homology like domain family A member 2)
- RER1 (retention in endoplasmic reticulum sorting receptor 1)
- CRNN (cornulin)
- CIRBP (cold inducible RNA binding protein)
- ABCG2 (ATP binding cassette subfamily G member 2 (JR blood group))
- NXN (nucleoredoxin)
- FASN (fatty acid synthase)
- ALDH1A3 (aldehyde dehydrogenase 1 family member A3)
- C1QA (complement C1q A chain)
- BMP7 (bone morphogenetic protein 7)
- CCR1 (C-C motif chemokine receptor 1)
- FAH (fumarylacetoacetate hydrolase)
- NOLC1 (nucleolar and coiled-body phosphoprotein 1)
- ELAVL1 (ELAV like RNA binding protein 1)
- CD34 (CD34 molecule)
- MREG (melanoregulin)
- CALU (calumenin)
- SELL (selectin L)
- S100A9 (S100 calcium binding protein A9)
- ACTG2 (actin gamma 2, smooth muscle)
- MME (membrane metalloendopeptidase)
- TPM4 (tropomyosin 4)
- C3 (complement C3)
- ITGB5 (integrin subunit beta 5)
